Gene set: AB-04-HG24_1uM
Species: Homo sapiens
Database: Harmonizome dataset NIBR DRUG-seq U2OS MoA Box Gene Expression Profiles
Description: Dose=1uM (Novartis)
Set type: drug perturbation
Association: gene-drug perturbation associations by differential expression of gene following drug perturbation
Measurement: gene expression by RNA-seq

Increased expression (1):
ARF6
